Organism: Homo sapiens
Source: BioGRID ORCS
Library: Human CRISPR Library v.1.1 (CRISPRn, knockout, Cas9)
Format: Pool, negative selection
Genes scored: 17995
Analysis: BAGEL
Hit criterion: Score.1 (Bayes Factor) > 0.0
Study: Behan FM (2019), PMID 30971826

Hits (1131):
DYNC1I2, ATP6V0C, PSMB4, RPS19, PRAMEF5, THOC2, RPL18A, BIRC5, SNRPD3, POLD1, PCNA, POLR1F, H2BC7, SF3B5, RPS15A, SNRPF, PRELID1, UBA52, GGTLC2, POLR2B, RPL37A, UBL5, PHB2, RPL3, ANAPC10,
RPL15, RPL32, USP17L5, TOP2A, CDC27, SEC13, TBC1D3F, PRAMEF6, PRMT1, PGAM4, YBX1, PRPF38A, SRSF3, KIF11, CCND1, RPL24, DTL, SNRPG, SNRPE, RPS28, RPS18, RPL5, RGPD6, LCE1E, FAM86B1,
BCL2L2-PABPN1, SRSF2, LONP1, DDX56, RPL36A, ABCE1, WDR33, UBE2I, POLR2A, EIF1AX, RPL13, XAB2, NOP58, NEDD8, DBR1, RPL34, INCENP, NCAPH2, GINS1, SF1, GSPT1, DARS1, IARS1, SNU13, RUVBL2,
USP39, RPS23, RACK1, RPS12, RAD51, SART3, MAD2L1, SNRPA1, PRELID3B, CDC7, SNRPD1, TICRR, KRTAP5-10, PSMD11, MED11, SARS1, RRM1, PUF60, AURKB, RPL31, NUP133, SMU1, HNRNPK, PLK1, COPB2,
HEATR1, SCAP, SPC24, DHDDS, CSE1L, H2BC3, EIF4A3, RBMX, RPL8, HSPA9, SACM1L, RPL17, MED20, PSMA7, LSM2, ARL2, TSLIG1, BAK1, ATP6V1A, DNM2, RPS3, SDHC, POLR2F, GPN2, ACTR2,
TSG101, RPS7, MCM5, IDH3A, PPIL2, LAS1L, PHB1, SPC25, INTS11, SF3B4, ABCB7, RPS11, MAD2L2, TFDP1, AP2S1, UBE2M, POLR2H, MED4, SIN3A, RPL36, LSM5, CCT4, EIF3A, SUPT16H, PTPN23,
CCT3, ECD, COPS5, GTPBP4, LTO1, CWC22, LYRM4, TCP1, NIFK, RPSA, CDK1, GGPS1, SF3A3, LSM4, DHX9, CPSF3, EIF3F, RBM14, SNRNP200, EPRS1, EIF3D, SRBD1, EEF2, RSL1D1, EIF1,
CCNA2, PPWD1, MARS1, EEF1A1, ERCC3, CCT8, EIF4E, POLR3B, SNUPN, PSMC4, DAD1, BUB3, PSMD12, U2AF1, SLC7A5, RBBP4, SRSF7, DUT, IGBP1, RPL27A, RAN, LARS1, RPS8, YARS1, FBXO5,
PSMD6, PRPF38B, CDC45, GAB1, YRDC, NAPA, TSR2, METTL16, EIF2B4, PRIM1, NAA50, RPS5, CARS1, RTCB, WWTR1, RPL21, EIF3B, TARS1, IPO11, MAK16, CDC16, OLA1, DHFR, RPL11, GLRX5,
IMP3, ATG9A, ERH, PGD, PPAN, RPS20, MED14, GTF2E1, KRTAP9-4, PSMC6, MYC, PSMB5, PAM16, TUT1, UBE2N, UFD1, NUS1, ALG2, SRP19, INTS9, TXNL4A, NARS1, ARPC4, RPA2, BRF2,
CDK9, CPSF2, MED6, POLR1B, MED24, PAFAH1B1, LSM3, SMARCA5, COPB1, CDC123, WEE1, USP5, PSMB3, SMC4, JUN, GTF2E2, IFITM3, RACGAP1, NCBP1, SNW1, STAMBP, SDE2, RABGGTB, SEC61A1, ARIH1,
XRN1, SCD, AQR, SPRTN, PSMA2, CIAO3, KRTAP4-11, PSMA1, ISCU, SNAPC1, EFTUD2, CDC37, CLTC, RPS9, RSL24D1, ADSL, XRCC6, PSMB7, PMF1-BGLAP, LETM1, DDX47, AP2M1, SNRNP25, SUPT5H, ARID2,
SOD1, ATP6V1E1, SS18L2, NCAPD2, NSF, EXOC3, GINS4, ATP2A2, UTP15, CDC23, SAE1, PCID2, RPS27A, USP37, UXT, TRAPPC2, SRSF6, PSMG4, KRT86, POLE2, GMPPB, SNAP23, COPA, GTF2B, UPF2,
SRSF11, DTYMK, UBB, MTBP, UBA1, POLR3A, ANKIB1, CDK7, DEXI, RPAP1, EIF3I, HMGA1, RPS21, CENPC, WDR75, PCBP1, RPL19, RCL1, RNF20, TBCB, VARS1, GUK1, YJU2, LCE1F, POLR2L,
EIF2B3, QARS1, VMP1, NRDE2, RPF2, MAT2A, TUBB, HIRA, CCNH, PYROXD1, XPO1, UBE2D3, NCAPG2, CHMP2A, RBMXL1, CLP1, RFC3, SMG7, TOPBP1, CFAP298, PHAX, PTAR1, SMC1A, RPS24, URI1,
H2BC9, GMPS, DHX15, GOLGA6A, ATP6V1B2, BCL2L1, H2BC4, EIF2B5, HINFP, GRPEL1, KRTAP9-6, UBE2C, POLR2D, RFC4, LSM11, COPS2, YKT6, RRM2, AMD1, CHD4, RBM17, CDC5L, ELOB, 729574, MAGOH,
TEAD1, DDX21, GAK, DDX10, DDX20, TOP3A, RHEB, CHMP7, XRCC5, RPS15, RPL14, VCP, MED28, GPKOW, TMEM183A, RAC1, WNK1, CAPZB, HSCB, RHOQ, TUBGCP3, ACTL6A, DSCR4, PLGLB2, RPL18,
EWSR1, TIPARP, ESPL1, RBBP5, NCAPG, RPL12, NUP88, RPS13, EEF1B2, FDX2, RABGGTA, PSMB2, CENPE, NUP155, MED23, FARSB, TOMM20, IPO13, ANKLE2, PSMA6, CHEK1, SMG6, WDR82, ATR, PRC1,
SAP18, PPP1R8, BRIX1, MCM6, RPL23, RTF2, FECH, UBR4, STRAP, TMA7, MYH9, POLR2K, MRPL34, PFDN2, PSMD4, MT1HL1, CHAF1B, CFLAR, NOL10, PWP2, NDUFC2-KCTD14, PABPN1, DIMT1, CKAP5, SMC6,
POLR2I, CHAF1A, ALG11, PTPN11, TRAF2, GNL3, MED30, KRTAP5-8, RBX1, MCM3AP, SSU72, XCL1, PFN1, DHFR2, UBE2L3, ATP6V1G1, SNRNP27, KPNB1, DDX5, RPS6, SRSF1, RAD51C, SUPT6H, MDN1, CENPK,
CDK6, UQCRFS1, RPLP2, TFIP11, DDX59, DDX39B, RPL10A, RPL26, ANAPC4, LUC7L3, RPS2, WDR70, AP1G1, SMG5, PLK4, CDC73, SNRPD2, RRP9, CCT7, RABL2A, GET3, RAMAC, THOC5, CRNKL1, SNRPB,
USPL1, NPIPA5, NRF1, GARS1, AK4, CRKL, KRTAP5-6, TOMM22, CCT6A, PSMD14, OGT, TUBA1C, RPL22, MASTL, DDX41, INTS2, RRN3, KNL1, PNO1, NUDT21, VPS25, AKIRIN2, CWF19L1, SF3B3, SYMPK,
NPLOC4, MCM2, SNF8, NUP85, TBL3, OTUD5, LIN9, THOC7, CHRFAM7A, NKAP, RPA1, MCM10, NBAS, KRTAP5-11, BCLAF1, RPL27, SNRNP40, ERVW-1, CLEC18C, PPIE, CDC20, PSMD3, NAT10, COPE, CCNC,
PGGT1B, SF3B6, EIF5AL1, STX18, CDK11A, POLD3, FANCD2, TBCD, NSL1, PMF1, KAT8, RBM10, PYURF, ZCCHC9, ATP1A1, SCGB1C1, RSPH10B2, PRB4, TTC1, NUP160, DDX18, PISD, NDUFB3, AAMP, TLK2,
RPP38, POLR1C, MFN2, H2AC17, DKC1, EIF2B2, FARSA, ELOC, RPS16, NUFIP1, EXOSC9, ATP6V1C1, TRAPPC8, MTREX, RPL28, PRPF3, RNF31, POT1, SNAPC3, DDX49, ILF3, VPS18, NOL6, SOS1, GEN1,
MED27, PRPF40A, YWHAZ, CTAG1B, NOP2, ERCC2, AHCY, ZWINT, KRTAP4-2, KRTAP4-8, VPS16, ATP6V0D1, HNRNPC, TUBGCP2, TTC4, ANAPC1, UTP20, TRNT1, BYSL, DR1, PPIL4, AFG3L2, DNAJC17, NOL9, FANCI,
PSMA4, LTV1, POLD2, ZBTB11, HNRNPH1, PSMD13, POLR2C, RBSN, LCE1A, EXOC5, UBTF, NPAT, EIF4A1, RPS4X, CHCHD3, RIOK2, SF3A1, ETF1, TMED10, SLC39A10, RPL13A, WDR43, H2AC14, SLC25A38, RBM8A,
ASH2L, PRMT5, EIF3C, RPL7A, DEFB114, PCBP2, GRB2, MRPS21, SDHAF1, PSMB6, TNPO3, MED17, CHORDC1, RPS14, CLASRP, MED31, NSMCE4A, GTF2H2C, RPE, TRMT112, PRPF19, TIMELESS, VRK1, SMAD6, DDX54,
PES1, CRIPTO, HCFC1, ALG1L1P, DNAJA3, NAPG, FNTA, EIF2S3, CKAP2L, ATP5PB, NUTF2, RPL30, TRIM49D1, RPL6, CLNS1A, PSMC3, UBE2S, KCNJ12, HAUS6, ESS2, PABPC1, USP7, ZMAT2, DHX8, WDR36,
ZRSR2, WDR77, NVL, RNPC3, TSEN2, ZFX, EIF4G2, DNAJC9, TUBGCP4, EFL1, LIN52, VCY, NCBP2, PSMA5, CDIN1, FAM25A, EXOC8, LCE5A, SMS, SF3B1, YAE1, PSMD2, KRTAP5-1, DHX37, ACIN1,
SNAPC2, MCTS1, FOSL1, NOL7, QRSL1, CHMP6, MED22, CSTF3, HGS, ZNG1A, MCM3, MVK, MAP3K7, GEMIN7, WDR12, CHCHD4, PELO, H3C8, NDUFAB1, SF3A2, EIF6, NUF2, DGCR8, NUDT4, RPL4,
NOL11, COPS8, ZNF407, YJU2B, SLC25A5, CPSF6, TSLIG3B, ILF2, ANAPC2, SSRP1, UBQLN4, ATP6V0B, HAUS4, ATG12, RWDD4, ARPC3, SRP54, RB1CC1, CCDC22, CHERP, VTI1B, CCT5, MMS22L, SOX9, NDUFB9,
RPA3, HUWE1, LIMS3, INTS6, GBF1, TIMM44, CHMP4B, INTS3, BRD7, MPHOSPH10, COPZ1, FBXW11, MTRF1L, DDX46, RPP21, BANF1, CCAR1, AHCTF1, ACTR3, MEN1, PHF5A, CRCT1, CDC25B, EXOSC2, FDX1,
PRPF8, ATP5MG, SRSF10, PPP2R1A, SPDL1, SLU7, RANGAP1, DEFB103B, EXOSC7, EIF5A, KDM2A, GTF2H1, E2F1, RBBP6, U2AF2, COX20, RNGTT, MZT1, MCMBP, GGTLC1, DHX16, PTGDR, COXFA4, INTS8, TANGO6,
DNTTIP2, PTMS, DNM1L, TPR, GTF2A2, NUBP1, IMPDH2, PPP1R14B, SPOUT1, PSMC1, RPL26L1, FAM32A, ELAC2, RIOK1, H2BC15, ARHGEF5, SDAD1, H2AC16, CNOT7, TUBGCP6, GTF2H2, PIGC, RFC5, SMC5, GNL3L,
ADH5, SNRNP35, KIN, TRAPPC1, SMARCB1, VEZF1, ATXN10, ZNF207, SMC2, VDAC3, GINS2, NHP2, NSA2, PDCD7, TAF1B, DHX36, WDR3, COG3, INTS4, CENPN, RHOXF2B, RPL35A, MT1E, KCMF1, DMAP1,
NCAPH, RNMT, OSGEP, POLR1H, DUXA, RPF1, RBM25, UBE2G2, COMMD3, ZNG1C, UTP25, TRAPPC5, NRBP1, MCRS1, PTTG1, SENP6, EIF5, H3C14, PIK3R4, RARS1, ALG14, CSNK2B, TOMM40, TADA2B, POLR3C,
IGLON5, VCX2, ZRANB2, BUB1B, MED9, TPX2, YTHDC1, LDHA, UROD, DSTN, U2SURP, ZMAT5, VPS37A, FCF1, SRCAP, TTI2, TRIM37, TAF5, VCX, RASA4, BRD4, HMGCR, NDUFA8, TCOF1, RAB10,
NDUFB10, EOLA2, NDUFAF2, INTS7, KRTAP5-3, SMNDC1, PPP1R10, FTHL17, ACHE, POLR2E, DNMT1, ACTR8, NDUFB7, EXOSC4, TTF1, TAGLN2, NUP50, RTEL1, TXN, CCNK, GLRX, PDCD11, SDHB, PRPF18, NOP56,
EHMT2, GEMIN6, SRSF9, THOC3, PPP1R11, TTF2, ISY1-RAB43, LGSN, HAUS3, IFNA13, PPP1CB, NOL12, RAB7A, SLTM, PABPC1L2B, SLBP, SMC3, RNF4, MFAP1, DYNLRB1, KRTAP21-1, BCAS2, H2AJ, DDX1, TPI1,
SSB, NUP214, CACTIN, LGALS9C, CASTOR3P, SYNCRIP, APBA2, KRTAP12-4, TRAPPC3, PDSS1, GAPDH, UBAP1, FSAF1, CMC1, GOLGA8M, DHPS, NDUFA3, RCC1, WDHD1, PPP1R7, GEMIN5, ISY1, FBLIM1, SEC61G, MRGPRX3,
KRR1, RPS10, IARS2, DPPA3, SCFD1, GNL2, UBA2, RPL7L1, CYLD, RPL38, ATL2, MYBBP1A, H3-5, ARPP19, DROSHA, NELFA, TRAIP, BRF1, SUDS3, ORC6, SYT15, POLR1A, FOXM1, MCM4, TTC27,
LSM10, POTED, RAD21, CMPK1, GPS1, MYL12A, RNF113A, ARHGEF35, MYO5A, DDX51, COX17, TAF1, NGDN, JAG1, CDT1, ARL8B, KRTAP10-9, SFPQ, UQCRQ, ATP5F1B, HS6ST1, ISG20L2, CENATAC, HAUS5, CWF19L2,
CDC6, GEMIN8, CTR9, TAF7, ANXA8L1, EXOSC3, AKTIP, NOP14, TINF2, PRPF31, UBE2V1, ID1, TFRC, MBLAC1, SEC61B, TAF1A, LIMS4, POLR3K, WDR5, ELP1, TIMM23, RRAGA, NAA10, DHX33, VPS29,
MRPS28, TAF10, SLC25A3, NUP153, ABCF1, FDXR, HAUS8, MTOR, KRTAP19-7, E2F3, EIF2S1, HARS1, INO80B, NAA25, ERI1, HMGCS1, NUTM2F, IL9R, GFPT1, POLR3E, SYF2, SDHD, CXXC1, PSMB1, NIP7,
SGO1, BOP1, KIF20A, RPL35, RPL23A, WTAP

Screen: Cell-essential genes in EBC-1
Genes with a Scaled Bayesian Factor (BF) greater than 0 were identified as fitness genes (hits) for this cell line in this CRISPR screen. The modified BAGEL analysis computed gene-level BFs by the sgRNAs by averaging them instead of summing them. A 5% FDR threshold was used.
Cells: EBC-1 (Lung Squamous Cell Carcinoma Cell Line)
Setup: Timecourse, 14 Days
Phenotype: cell proliferation
